Organism: Homo sapiens
Source: ChEA3 benchmark signatures
Content: genes that go up after a single transcription factor is knocked out, knocked down or overexpressed (GEO study)

Genes (480):
ABCA1, ABCF1, ABHD2, ABR, ACLY, ACSL4, ACTB, ACTG1, ADAM10, ADAM15, ADAM19, ADAM8, ADAM9, ADAMTS15, ADAMTS9, ADGRE5, AFAP1, AFF4, AGO2, AGPAT3, AHNAK, AHNAK2, ALDOA, ANKIB1, ANKRD17,
ANKRD52, ANXA1, ANXA6, AP2A1, AP2B1, ARCN1, ARF1, ARF3, ARHGDIA, ARHGEF12, ATP13A3, ATP1B1, ATP2A2, ATP2B1, ATP5F1B, AVL9, AXL, BAG6, BAK1, BAZ2A, BCL9L, BIRC3, BLTP1, BLTP2, BMP2K,
BNIP3, BNIP3L, BRWD1, BRWD3, BSG, BZW1, CALM1, CALM3, CAND1, CANX, CAP1, CAPN2, CAPZA1, CAVIN1, CBX5, CCN1, CCNA2, CCND3, CCT3, CCT5, CCT6A, CD164, CD2AP, CD74, CDC25B,
CDC42BPB, CDCP1, CDK6, CDV3, CELF1, CEP250, CERS2, CLIC1, CLOCK, CLTC, CNOT1, CNOT12, COL4A1, COL4A2, COL5A1, COL6A1, COLGALT1, CORO1C, CSDE1, CSE1L, CSF1, CSNK1A1, CTSD, CTSZ, CXCL8,
CYP51A1, DCAF7, DCP2, DDX17, DDX21, DDX3X, DDX5, DHCR24, DHCR7, DICER1, DLG5, DNAJB6, DNM2, DPP9, DSG2, DST, DYNC1H1, DYNC1LI2, E2F7, ECE1, ECPAS, EEF2, EFCAB14, EFHD2, EFR3A,
EFTUD2, EGFR, EHD1, EHF, EIF2S2, EIF4A1, EIF4EBP2, EIF4G1, EIF4G2, EIF5A, ELL2, ELOVL1, ELOVL5, ENTPD6, EPG5, EPHA2, EPHB2, ERO1A, ESYT1, ETS1, EXOC5, FADS2, FAT1, FLII, FLNA,
FLNB, FLNC, FNDC3A, FNDC3B, FOSL2, FTH1, FTL, G3BP2, GALNT10, GALNT18, GALNT2, GAPDH, GARS1, GBF1, GCN1, GFPT1, GNAI2, GNB1, GNS, GOLGA4, GOLM1, H3-3B, HDGF, HDLBP, HECTD1,
HIF1A, HIPK3, HMGA1, HMGA2, HMGCR, HMGCS1, HNRNPA2B1, HNRNPA3, HNRNPC, HNRNPH1, HNRNPH3, HNRNPU, HSP90B1, HSPA4, HSPA5, HSPA8, HSPA9, HSPG2, HSPH1, HUWE1, HYOU1, IARS1, ICAM1, ICMT, IER3,
IGF2BP2, IGF2R, IL6ST, ILF3, ILK, INF2, INSIG1, IPO5, IPO7, IRAK1, ITGA2, ITGA3, ITGA6, ITGB1, ITPR3, ITPRID2, JPT1, KCTD20, KDM5C, KHNYN, KIAA0319L, KIF1C, KIRREL1, KLHDC3, KMT2A,
KMT2C, KMT2D, KPNA2, KPNB1, KRT19, KRT80, LAMA5, LAMB3, LAMC2, LARP1, LASP1, LBR, LCOR, LDHA, LDLR, LRP10, LRRC59, LRRK1, MACF1, MAN2A1, MAP1B, MAP4, MAP4K4, MAPK13, MAPK6,
MAPRE1, MARS1, MAVS, MCFD2, MCL1, MET, MICAL2, MICB, MINK1, MKI67, MKNK2, MLXIP, MMP14, MORC4, MORF4L1, MORF4L2, MPRIP, MPZL1, MRFAP1, MSMO1, MSN, MT-ATP6, MT-CO3, MT-CYB, MT-ND2,
MT-ND4, MT-ND5, MTMR2, MTOR, MYL6, MYO10, MYO1E, NCEH1, NCOR1, NCOR2, NECTIN2, NFAT5, NFE2L1, NFKB2, NIBAN2, NMT1, NOMO2, NOTCH2, NRAS, NSD1, NSD2, NT5E, NUCKS1, NUCLEOLIN, NUFIP2,
NUMA1, NUP58, NUP98, OGDH, OTUD4, P4HA2, P4HB, PAFAH1B2, PANK3, PAPOLA, PBRM1, PDIA3, PDIA4, PDIA6, PDXK, PFKFB4, PFKP, PFN1, PGAM4, PGK1, PICALM, PIEZO1, PKM, PLAU, PLEC,
PLIN3, PLOD1, PLXNB2, PMEPA1, PNPLA6, PNRC2, PPIA, PPP1R15B, PPP1R18, PPP2R1A, PPP2R1B, PRPF8, PRRC2A, PRRC2B, PRRC2C, PSMB2, PSMD11, PSMD2, PSME3, PTBP3, PTEN, PTK2, PTPN14, PTPRF, PTPRJ,
PXDN, PYGB, QSOX1, RAB11FIP5, RAC2, RAD23B, RALGAPB, RAN, RANBP2, RANGAP1, RBM39, RBPJ, RDH11, RHOC, RNASE12, RNF213, RNF38, RNF4, RPN2, RRBP1, RRM2, RTN4, S100A10, S100A11, SAA1,
SACS, SAMHD1, SCARB2, SCRN1, SDC4, SDCBP, SEC24C, SEC61A1, SEMA7A, SERBP1, SERINC2, SERPINA1, SERPINE1, SERPINH1, SETD5, SFXN1, SFXN3, SH2B3, SH3KBP1, SLC16A3, SLC20A1, SLC22A5, SLC25A37, SLC2A3, SLC39A7,
SLC6A4, SLC6A6, SLC7A1, SLC9A7, SMARCA4, SMURF2, SON, SORT1, SQSTM1, SREBF2, SRPK1, SRPRA, SRRM2, SSR1, SSR2, SSR3, SSRP1, STAT3, STIP1, STK40, STT3A, STT3B, SUN1, SYNGR2, SYPL1,
TAGLN2, TANC2, TAOK1, TAPBP, TBC1D9B, TEAD1, TFRC, TGFBR1, TGFBR2, THBD, TLN1, TMBIM6, TMED10, TMED5, TMEM245, TNC, TNFAIP2, TNFRSF10B, TNPO1, TNRC6A, TPI1, TRAM2, TRIM8, TRIO, TRIP10,
TRIP12, TRPC4AP, TTC3, TUBA1B, TUBA1C, TUBB4B, TWF1, UBA1, UBC, UBE2D3, UBE2K, UBE2V1, UBR4, UHMK1, UNC13D, USP9X, VCL, VCP, VDAC1, VEGFA, WDR1, WNK1, XPO5, XPOT, YWHAE,
YWHAG, YWHAZ, ZBTB4, ZC3H11A, ZDHHC5

Experiment: BNC2 SIRNA MDAMB231 HUMAN GSE79586 RNASEQ UP
